Organism: Homo sapiens
Source: Enrichr library LINCS L1000 Chem Pert
Set type: genes differentially expressed after treatment with a drug or compound
Resource: https://clue.io/

Up-regulated or higher (51):
- NR0B1 (nuclear receptor subfamily 0 group B member 1)
- APOE (apolipoprotein E)
- MELK (maternal embryonic leucine zipper kinase)
- KIF18B (kinesin family member 18B)
- HK1 (hexokinase 1)
- ARHGAP28 (Rho GTPase activating protein 28)
- TEDC2 (tubulin epsilon and delta complex 2)
- HSPH1 (heat shock protein family H (Hsp110) member 1)
- NR0B2 (nuclear receptor subfamily 0 group B member 2)
- INKA2 (inka box actin regulator 2)
- ABI2 (abl interactor 2)
- SZRD1 (SUZ RNA binding domain containing 1)
- HNRNPA3 (heterogeneous nuclear ribonucleoprotein A3)
- GYPA (glycophorin A (MNS blood group))
- JUN (Jun proto-oncogene, AP-1 transcription factor subunit)
- PHGDH (phosphoglycerate dehydrogenase)
- APPBP2 (amyloid beta precursor protein binding protein 2)
- HMOX2 (heme oxygenase 2)
- AKR1C2 (aldo-keto reductase family 1 member C2)
- RSU1 (Ras suppressor protein 1)
- TM9SF3 (transmembrane 9 superfamily member 3)
- MEAK7 (MTOR associated protein MEAK7)
- GULP1 (GULP PTB domain containing engulfment adaptor 1)
- DPM3 (dolichyl-phosphate mannosyltransferase subunit 3, regulatory)
- SKP1 (S-phase kinase associated protein 1)
- C1orf116 (chromosome 1 open reading frame 116)
- ODR4 (odr-4 GPCR localization factor homolog)
- P4HA2 (prolyl 4-hydroxylase subunit alpha 2)
- P4HTM (prolyl 4-hydroxylase, transmembrane)
- HLTF (helicase like transcription factor)
- WASHC3 (WASH complex subunit 3)
- HFE (homeostatic iron regulator)
- CREB1 (cAMP responsive element binding protein 1)
- LST1 (leukocyte specific transcript 1)
- AIRIM (AFG2 interacting ribosome maturation factor)
- ACAT2 (acetyl-CoA acetyltransferase 2)
- CSF2RA (colony stimulating factor 2 receptor subunit alpha)
- CD2BP2 (CD2 cytoplasmic tail binding protein 2)
- CA12 (carbonic anhydrase 12)
- LEPR (leptin receptor)
- NOTCH1 (notch receptor 1)
- EI24 (EI24 autophagy associated transmembrane protein)
- BCL7C (BAF chromatin remodeling complex subunit BCL7C)
- CNOT8 (CCR4-NOT transcription complex subunit 8)
- PHC1 (polyhomeotic homolog 1)
- GHR (growth hormone receptor)
- GZMH (granzyme H)
- PLS1 (plastin 1)
- FXR1 (FMR1 autosomal homolog 1)
- CCND2 (cyclin D2)
- FAH (fumarylacetoacetate hydrolase)

Down-regulated or lower (47):
AK2 AKR1C1 AKTIP ATP2A3 ATP2B1 BAHCC1 BBIP1 BCR CACNA1I CBS CCDC15 CCL5 CFLAR COQ8A CTNS DPP6 EHMT1 FAT1 FKBP1A GNG11 GPRASP3 JADE2 JAKMIP2 JMJD6 KLK8
LMO4 LPGAT1 MMP1 MRPL19 MST1R MTCL1 MYBL2 NOS3 NPM1 NPRL2 NRAS NRIP3 PRR15L PSMD10 RANBP9 SH3BP5 SMNDC1 TMEM242 TPI1 UBE3C ZSCAN18 ZSCAN2

Gene list: CPC014 HT29 6H-BRD-K64857848-10.0
